Organism: Homo sapiens
Source: Harmonizome dataset Tahoe Therapeutics Tahoe 100M Perturbation Atlas
Set type: drug perturbation
Association: gene-drug perturbation associations by differential expression of gene following drug perturbation
Measurement: gene expression by RNA-seq

Increased expression (100):
KCNMA1 SPARC TRIO FBN1 SOD2 PODXL SQSTM1 SRRM2 AUTS2 FBXL7 SERPINE1 NAV2 ITGA5 CD109 CSTB MEIS2 GPC6 NFE2L1 EIF1 MSI2 UBC ADM MBNL2 GOLGA4 SCD
ZMIZ1 FNDC3B FNIP1 MYH9 TTC3 OGA SPTBN1 PRELID2 SETD5 OPTN DIP2C LOXL2 RUNX1 C1D HELZ HIVEP2 ARHGEF10 RND3 TNIP1 SERPINE2 BNIP3L BHLHE40 CYLD IQGAP1 FTH1
RHOBTB3 COPA DST APP SLC22A23 CRIM1 FLNA VPS13C MMP12 WDFY1 ADAR SEPTIN9 DDR2 ANKRD11 SFTPA2 PML ANKRD10 P4HB MXI1 ATP13A3 BBX SEMA3C TNFRSF10B B2M SLC6A6
EIF4H MLLT10 RNMT PHF21A INSIG2 INSIG1 IRF1 ARL15 AKT3 TNFAIP2 GOLGA2 NAP1L1 SUCNR1 SLC7A5 SLC5A3 GULP1 AHNAK MIDEAS KIRREL1 P4HA2 FAM13A MMAB ITPR3 CLU SSBP2

Decreased expression (100):
VIM, PLAT, MT2A, TMSB10, DCBLD2, HSPA5, GAPDH, ADAMTS6, IGFBP3, S100A10, LOX, KCNQ5, CALM1, CD44, SAMD9, S100A6, DIRAS3, NAV1, MYADM, ERRFI1, PLOD2, MT1X, HSP90AA1, CALM2, PTMA,
CAVIN1, SIPA1L3, GLIS3, PRSS23, TUBB4B, ITGA2, MAP1B, COL3A1, AKAP12, HIVEP3, LMNA, ELL2, NT5E, HSP90AB1, POTEF, UAP1, VDAC1, TFPI, S100A4, PBX3, TPM4, KLF7, PPFIBP1, RRBP1, ASPH,
FN1, NDRG1, ACTR2, IFI6, CCND1, YWHAB, TMEM158, PKM, CALR, SLC38A1, HSP90B1, SEPTIN7, RPLP1, DKK3, DGKG, NPR2, ID1, CKAP4, CRK, RNF168, ISG15, TUBA1B, PITPNC1, STC1, MYL12B,
MAP4K4, S100A11, PTPN14, IRF2BP2, RAI1, RASAL2, SDC4, VCL, EXT1, KPNB1, ARPC5, DOCK5, LGALS1, SP3, ZNF217, FLT1, PSMA7, OSMR, MYDGF, EIF5B, FEZ2, DIAPH3, CHCHD2, PFN1, SERPINB6

Gene list: Cabozantinib (S-malate)_A-172
Cabozantinib (S-malate) perturbation in A-172 cell line (Tahoe Therapeutics)
